Gene set: Serpine1 Dispersal Analyzing Dispersing GSE130857 1
Species: Homo sapiens
Database: Enrichr library RNAseq Automatic GEO Signatures Human
Study: GSE130857
Set type: genes differentially expressed between conditions of a GEO RNA-seq study

Up-regulated or higher (250):
ABCA1, ABCA13, ABTB1, ACBD4, ADA, ADAM28, ADAMTS10, ADGRV1, ADM, AGO4, ALPK1, ANGPT1, ANKRD12, ANKRD6, ANKZF1, APCDD1, APOLD1, ARHGEF4, ARRDC3, ATG14, ATG9B, ATOSA, BAALC, BBS2, BCL2L11,
BCL6, BEAN1, BMF, BORCS7-ASMT, BTBD8, BTG2, BTN3A1, C11orf71, C1QTNF6, C1RL, C3orf18, CALCOCO1, CALCRL, CASKIN1, CAT, CBX7, CCDC152, CCDC30, CCNG2, CEBPD, CEP295NL, CFAP96, CLEC2B, CNIH3, COL4A5,
COQ8A, CPT1C, CREBRF, CSGALNACT1, CTD-2207O23.3, CUBN, DAPK1, DBP, DEPTOR, DLG4, DMGDH, DNAAF3, DNAI1, DNHD1, DTNA, DUSP5P1, DYNC2I1, DYRK1B, EFEMP2, EFNA1, ELMOD1, ENKUR, ERVW-1, FAM13C, FAM20A,
FAM74A4, FANK1, FAXDC2, FBXL8, FER1L4, FGR, FILIP1L, FMNL2, GAD1, GBP2, GIPC3, GIPR, GLRX, GLUL, GPCPD1, GPR162, GRIN2A, GTF2IRD2B, H2AC25, H2AC6, H2BC19P, H2BC26, H3C6, H4C15, HAP1,
HBP1, HERC2P7, HNMT, HOOK2, HSD17B14, HSF4, IFT140, INHA, IQCN, JAG2, JMJD1C, JMY, KDM3A, KDM7A, KIF16B, KITLG, KIZ, KLC4, KLHDC7A, KLHL24, KRABD2, KRT15, LDB2, LGALS3, LMNTD2,
LONRF2, LRRC53, LZTS2, MAF, MAN1C1, MAP7D2, MAPK10, MAPT, MBOAT1, MERTK, MIA-RAB4B, MINDY2, MREG, MTHFR, MTURN, MXD4, MYCN, MYO15A, MYO15B, NDRG4, NHS, NME9, NMNAT3, NOL3, NPIPA5,
NUMBL, NUPR1, NWD1, P2RX7, PADI4, PAN2, PCK1, PCMTD1, PCSK4, PDCD4, PELI1, PER3, PGGHG, PGPEP1, PHF21A, PKD1L2, PLAG1, PLEKHH2, PLIN1, PLXNB3, PNCK, PNRC1, PPFIA4, PPP1R3E, PROB1,
PRR36, PRRT2, PSRC1, PTP4A3, PTPN13, RAB11FIP4, RAB26, RASD1, RASSF4, RGS16, RIMBP3C, RNF112, RNF217, RP11-155G14.5, RP11-5A19.5, RP11-949J7.8, RP11-958N24.2, RTL5, SATB1, SCAND2P, SCRN2, SEMA6A, SFMBT2, SGSM1, SH2B2,
SH3BP2, SHC2, SIGLEC1, SLC25A36, SLC2A12, SLC38A3, SMIM14, SORBS1, SRGAP3, SSBP2, STON1, STRCP1, SYNE2, SYNGAP1, SYT12, SYT17, TBC1D17, TBC1D3L, TBC1D8, TCEA1P2, TDO2, THBS3, TMEM63C, TMOD1, TNS2,
TP53INP1, TPCN1, TRDC, TRIM9, TSNARE1, UAP1L1, UBN2, ULK1, VAMP1, VWA5A, WASHC2A, WASHC2C, WDR19, YPEL2, YPEL3, YPEL4, ZBTB7C, ZC3H6, ZNF436, ZNF471, ZNF487, ZNF667, ZNF75D, ZNF862, ZSCAN31

Down-regulated or lower (250):
CENPN, IFRD2, TNFRSF12A, TRAIP, KIF18B, DCTPP1, MCM6, E2F1, SHCBP1, BMAL2, CKAP2L, FAM111B, ARMC6, CPA4, F3, MCM5, COTL1, GPATCH4, CSF2, SKA1, PSMC3IP, BYSL, SCG5, CDK2, ANLN,
TUFT1, NT5E, RFC4, SRM, RP11-134E15.2, RP11-20I23.1, RRM2, PRPS1, CCL7, PNO1, NRG1, FGF5, CEP55, CCN2, E2F7, GINS1, BRCA2, HSPD1, THBS1, TMEM97, EXO1, DDAH1, MCM8, USP1, HMGA2,
WDR77, DSN1, ARPC5L, TPM1, TRIP13, DTL, TEDC2, POLA2, KIFC1, NXT1, SERPINB7, MB21D2, RAPH1, CDC6, GRWD1, HASPIN, PLK4, EDN1, EVA1A, RGS7, PTX3, WDR4, ERCC6L, CXCL3, URB2,
POLQ, ZWILCH, DUSP2, KRT80, EPHA2, CSE1L, ATAD2, ZNF367, UHRF1, RPSAP52, AIMP2, CENPH, MEST, BRCA1, FOSL1, LYAR, DDIAS, CCDC86, C19orf48P, NKX3-1, PKMYT1, CLSPN, PNP, RFC3, MCM10,
CDCA4, GINS3, CIP2A, DCLRE1B, CCNE2, ESCO2, GINS2, AUNIP, NF2, TIPIN, FANCI, DKC1, PLAU, TECRP1, NIP7, ZWINT, AJUBA, SPHK1, CDC7, PRIM1, PCNA, YRDC, FANCB, NOLC1, RAD51AP1,
PTHLH, RRM1, POC1A, XRCC2, TCF19, MASTL, CCND1, KRT87P, MRTO4, MCM2, POLR1E, ERCC2, LPCAT2, ANKRD1, SLC1A4, RAET1L, ASF1B, PSAT1, CENPO, PAQR4, NCAPH, CENPU, RAD51, EEF1B2P3, LIF,
HROB, AEN, NUAK2, SUV39H1, RNASEH2A, S1PR3, MELK, PRKAG2, RP11-424C20.2, TMEM171, CDT1, SNAI2, WDR76, MCM7, CENPI, APCDD1L, KCNQ5, UNG, WDR62, KDR, GMNN, POLA1, IL11, FEN1, CCL2,
RFWD3, FGF2, E2F2, PIGW, CXCL8, ALDH1A3, MYBL2, ADAMTS6, GINS4, CMSS1, LMNB1, GPR3, ALYREF, RFC2, PUM3, NCAPG, CHAF1B, PVR, RBL1, MYBL1, ODC1, INHBA, LMNB2, DNAJC9, CDCA5,
CHAF1A, PAK1IP1, WDHD1, RANGAP1, CD274, MMS22L, RAD54L, ADRA1B, TYMS, NAV3, TK1, STIL, MCM3, POLR1G, UCK2, CDC45, ATAD3A, SEMA7A, RGS4, MCM4, POLD3, CCNE1, SERPINE1, ARHGAP11A, DSCC1,
CDC25A, RAD18, CTPS1, RIPOR2, TMPO, HBEGF, RRAS2, CHEK1, MTHFD2, CDC20, PDE1C, CLMP, PGAM5, PPIL1, FANCA, KRT81, SPDL1, POLR3K, CCND3, SKA3, MYC, EMP1, ORC1, SLCO2A1, CCN1
